Organism: Homo sapiens
Source: Harmonizome dataset Carcinogenome Chemical Perturbation Carcinogenicity Signatures
Set type: small molecule perturbation
Association: gene-small molecule perturbation associations by differential expression of gene following small molecule perturbation
Measurement: gene expression by L1000 assay

Increased expression (900):
MCOLN1, TICAM1, TXLNA, PTGS2, TERF2IP, COMP, SKIC2, ATF5, PMAIP1, ATF3, GADD45B, DNAJB2, TRIB1, CADM1, PLA2G15, UBR7, PSMD2, RELB, DUSP14, ATG2A, GATA2, CHIC2, RNF25, UBE2L6, TIMP2,
ABHD6, CDPF1, TMEM59, YIPF1, ALAS1, RMC1, YPEL1, PAF1, CXADR, TOMM34, JUND, MEA1, BORCS8, DDA1, CDKN2AIP, KCNK1, IL22RA1, RUSC2, ARHGEF2, JUN, IP6K2, PIGT, USB1, MBD1, RBKS,
BECN1, TUFT1, ISG15, STXBP2, IFIT3, CHP2, FOXO4, TRIM45, MISP, SLC35B1, TRIM21, IFI27, H1-2, LSR, HMOX1, KLF11, UBE2A, KDM6B, KLHL21, JOSD1, BTG3, WDTC1, GTF2B, OASL, CNRIP1,
DRAP1, CSRNP2, KEAP1, ZNF232, ABHD4, PRAF2, ABHD8, NACAD, BBLN, PHKG2, NCDN, SNIP1, USP36, PPP2R5B, MON1B, TJAP1, PSMB10, LGMN, SLC9A8, CENPT, SGTA, WFS1, IRF9, IRF3, MARCHF2,
CCN3, RSAD2, NDEL1, RBM22, CCL3L3, USP11, CDSN, ZNF358, AGRP, TBC1D17, PPT1, ICAM1, GOLT1B, DHX58, IRF1, WDR7, TMEM45A, TTC4, SH2D2A, RAB4B, PSMC3IP, SAMD9, CCNE2, SLC25A44, SLC25A4,
CCDC92, MUL1, LILRB5, SLCO3A1, LIN37, LY6G6C, DERL2, GDI1, ZNF432, RAP1GAP, BSDC1, TRNAU1AP, AIRIM, STAMBP, CANT1, RNF19B, ATP6V0D1, CPTP, ACADS, IFT25, KLK1, MUC13, LCE2B, KRT2, ATG9A,
NOSIP, PDK2, LSG1, CALCOCO1, YIPF3, KIAA1614, LYPLA2, CCNE1, DDRGK1, SQSTM1, RNF40, GBA1, GADD45A, CDKN2B, CDK11A, TAF11, PICK1, IP6K1, GPATCH3, BABAM1, MAD2L1BP, DOHH, INPP5K, SLC2A6, FUT1,
FEN1, FAM32A, PPP1R15A, ADORA2A, LOC114841035, EHD1, TIMELESS, FOSB, FAM53C, RNASE12, DNAH17, CDC45, RBM15B, ZFP36, BNIP3L, CNNM2, FANCG, BNIP3, H2AC6, IFI6, CASP7, DZANK1, TESK1, NDRG4, CCL4,
FBXO46, CD55, TRIM13, MINDY1, LCAT, UBXN6, HECTD3, N4BP1, TTC38, STAT1, LZTR1, TMEM222, SBDS, ZNF668, GABARAPL1, TBCCD1, RFNG, TOP3B, SAP25, KIF17, ADGRE5, ABCC5, HCAR3, STK25, MAPK7,
UBE2Q1, KLF4, IRF7, TBX2, PEX11A, KLF10, ASPN, NDUFB7, CTSF, KDM8, FSD1, ATOSB, DYRK3, DTL, AUP1, TSPAN15, TOB1, RNF167, HSPA2, LMAN2L, RPF1, IL36G, LARP6, TUBAL3, G6PC2,
IFIT2, GCG, DUSP8, GMEB2, TMEM53, MRPL37, APOL2, DDB2, CHRNA9, CSRP1, POMGNT1, SERPINI1, RNF103, CCP110, PIGQ, MUC1, IFI35, CERS4, SAP30L, NEO1, FHL2, PROX1, PLCB3, TGFB3, CDK2,
NUDC, EFNB1, MAP2K3, SDC3, ADAMTSL2, ST6GALNAC2, TOE1, APBA3, TKTL1, DPM3, TMED1, SAFB2, MAG, KATNB1, C2CD3, STEEP1, SUGP1, FGFR4, CIC, ZNF14, CCL27, ILKAP, COL9A2, REG1B, NCSTN,
RTL8A, GNG11, CLEC4M, ARID5A, MTCH1, SPATA2L, CAVIN1, ZNF672, ZNF536, ATP6V0B, C2CD2L, SUPV3L1, MAP6D1, SERPINB8, IGFBP3, DNAI4, PHF1, ZNF45, HNRNPC, GNLY, LORICRIN, SLC66A2, MRM3, H2AB2, TLCD3A,
SURF1, ULK1, PSKH1, USP1, OVCA2, SHFL, E2F1, PDGFA, BCL7C, SERF1A, YJU2B, TNFAIP1, RING1, OTUB1, IL23A, PFKFB4, PCDHA10, SEC14L5, RGPD1, PCDH8, TNFSF9, SMIM10L1, GUSB, APEX2, DNMT3A,
ABCB6, EML1, TMEM164, ZNF324, RGS16, FST, MED9, PI3, CATSPERH, SIAH1, MSLN, CDH22, PRKRIP1, FOLH1, HIF1AN, HLA-F, BMP2, DDX49, NCF1, WNT11, ACKR3, PLEK, TUBB6, BAMBI, FARP2,
RLF, GNG5, ASB1, TMEM50A, BCOR, ARVCF, DCAF15, TMEM140, CEBPA, THOP1, DAZL, RETREG2, HMG20B, CXCL14, PEX13, ZC3H12A, HSD17B14, HERC5, HLA-B, ATG101, CREB3L4, ENTREP2, SNF8, LDB2, TMEM127,
QRICH1, IST1, ZFPM1, SNX15, VAT1, ZNF180, STAB2, APOE, ST18, BLCAP, ZNF79, GPR137, IFIT1, CAPN1, PINK1, CCDC85B, DACH1, CXXC1, TTI2, ICAM5, GALNS, PLAAT2, H2BC12, CASP3, CD160,
ADAMTS12, SARM1, ARAF, PDE2A, CORO2B, ACP2, AP1G1, PDE1B, FAM3A, UBQLN2, GPR6, TNFAIP8L2-SCNM1, LCMT2, MAP3K11, GTF2F1, CDIP1, KPLCE, TCHH, IFI44, TMSB15B, TBCC, LIF, PPP1R14D, CDKN1B, NCAPH2,
PRSS22, FKBP8, RERGL, CNTN2, HPSE, APOL3, SEPTIN5, SUPT5H, IRF2BP1, EMC6, ZG16, CLN3, SDF2, FLG, ZNF212, PAGE1, TPPP3, CCRL2, TRIM15, RABEP2, HAO2, IER5, CMKLR1, DPYSL4, RRAGC,
SCAMP4, MX1, PRAMEF12, PARD6A, MYCL, FAM110D, ISG20, MAGEA9B, ZFR2, MLLT11, CHST5, ADAP2, DNAH6, MRPL49, ASTE1, KCNJ2, THAP3, AVPI1, CHRNA10, ADAMDEC1, KLHL26, PEPD, MICU1, USP18, BEST2,
ZBED1, TOM1, PHTF1, WIPI1, SLC10A3, ZNF222, WDR25, KRT75, XIAP, OLFML2A, CPT2, GABARAPL2, FKBP1B, GP9, PPP1R16B, CHMP5, SLC20A1, ESS2, NUAK2, RNASE7, CDKN2D, TUSC2, WDR62, PTPN7, NFKB2,
NECTIN3, ZNF821, CD37, CASP9, VWA5A, ZNF415, MAFF, GUCA2B, ATG13, PRKCI, GRM3, EOLA1, REEP2, BMP2K, MIS12, COL17A1, KCNK7, ADRM1, AMH, HOXC5, DAPK3, ZBP1, UROD, MAP7D1, MAPK3,
E2F2, TLE6, EDN2, PBLD, MAGI1, DRC3, CRY2, P4HA2, MAP1LC3B, SMPD1, SCAND1, SV2C, MPC2, SYT12, STXBP1, CHAF1A, GCH1, STARD5, APOL6, WHRN, LILRB4, VSX1, RHBDD3, ATAD3A, PCDH17,
OAZ2, XAB2, HPGDS, BAG1, ZBTB17, CEND1, CTSA, GPR137B, ASIC3, RTP4, ERBB4, MORF4L2, KRT17, LRRC32, DDX60, GPS2, PELI1, MRPL44, RECQL, ALOX12B, ZNF593, KRT16, GRK5, GK, DUSP10,
PMP22, CCDC9, BIN3, RFC4, TCN2, NENF, C6orf89, ABHD14A, SMG8, KCTD17, FBXL8, FUT5, TERT, ZCCHC2, TEX14, TOR3A, STARD3, APOF, SLC9A5, SETD1A, UGT2A3, BRME1, CA4, KANK3, FBXL18,
TRIM62, TOR1B, ACTL6A, CRHBP, MUC2, ABHD17A, ARMCX5-GPRASP2, MINPP1, KCNJ14, ZFTRAF1, CRX, IER2, PI4K2A, ATMIN, MOSPD1, GFOD2, SLAMF1, GABARAP, LMNA, STX5, PKP1, NR4A2, BMP8B, SYNC, DRD1,
HCN2, ADAR, ZNF35, MEP1B, PLPPR4, CLDN1, APOC1, SAMD14, INA, CD300A, OGFR, CXXC4, PPP4R3B, SCAMP2, TMUB2, THAP7, CDC25A, ARHGEF18, VPS33A, S100A13, VPS33B, PCDHGA9, CCL5, PANK4, CNNM4,
MYO1A, REG1A, TTLL7, TMEM160, GIPC2, TRIT1, TTYH1, WRAP53, ZNF835, PITX3, PLEKHM2, ACP5, PIP5K1B, CRELD2, PNPLA6, HTATSF1, TLN2, WRNIP1, PLS3, KIF26B, OXCT2, KLHL25, DLX2, SIRT1, BRF2,
TREX2, GAA, SLC38A7, SMPDL3B, CTAG2, GALR2, CPSF7, SNX11, CHD8, RTN3, DNASE1L2, ANAPC2, PODNL1, ZNF688, GSTZ1, TUBB2A, PGK2, PPCS, TBXA2R, SIGLEC1, SEMA6B, HTR2C, PAOX, ARSA, NRBF2,
SLC16A8, INPP5B, CLDN5, PPFIA3, NEUROG3, APOL1, LYPD1, CCN5, RAB1B, CACNA1B, PDGFD, CLPX, ARL4C, FBRS, ANO3, SLC6A14, TUT1, C5, SPHK1, ACHE, CRYBB1, ACTN4, RIMS3, ITPRID2, POU2F3,
IL37, HHLA2, PTP4A3, CCDC106, VTCN1, ELAVL3, TMEM184C, GSDMB, SIL1, FUZ, CYP21A2, ROM1, CHRNB2, SPEF1, PDLIM1, CYP26A1, SLC6A9, CDC34, INTS5, LOC124905743, CASZ1, PRAMEF13, COQ10B, DSN1, PTH2R,
MUTYH, H2AC19, CHAC1, GZMB, NDRG1, PSENEN, TXNL4B, CEP76, ATG4A, ZBTB48, KLRD1, IDS, EFCAB6, SCPEP1, CCDC134, DDX43, CDR2L, CCDC71, TWIST1, DHX38, ADRB2, GDPD2, BEGAIN, GNE, TMC5,
FGF12, ARL2, RHOBTB2, CYB5R3, CD2BP2, NINJ1, KRT85, KIAA0040, SUPT7L, CHST7, RND1, GUCA2A, LRRC42, ISOC1, PLD3, SURF2, PLAUR, SLC25A14, DUSP11, LPAR2, PRR14, RPS6KB2, RANBP3, SLC38A3, SMPD3,
SYNDIG1, TSNAXIP1, NR5A1, DNASE1L3, DHRS7B, RCE1, KIAA0319L, ERCC3, CLDN4, ENTPD5, B3GAT3, DNAH2, HNF4G, PWWP3A, BAG6, HIGD1B, HSD17B2, ACADM, CCNJ, KCNJ12, CLASP1, CCDC40, RASIP1, APOBR, CTDSP1,
ADRA2B, SNAP29, SLC9A2, KIF13B, TM7SF2, PEX26, MAP2K2, CDC42EP2, MMP1, HSFX2, SPINK4, JPH3, ARPP19, UCN, ZSCAN16, KLC3, WNT6, EIF5A2, RAMP2, CIDEB, DLX5, FASTKD5, ADH1B, PLAAT4, OSGEP,
PSMD4, SKIL, CTSV, TMEM11, CCL23, SLC26A1, APOA4, ALDOC, IL12RB2, ACSBG1, FURIN, SLC36A1, INTS11, THAP10, MAPK8IP1, VWA7, LAMP3, PEG10, SLC61A1, PIP5K1C, OAS2, PTGDR2, MOBP, LIN7B, PPIE

Decreased expression (577):
DDIT4, ASCC3, TM9SF3, CRTAP, UBE3C, LBR, NCK2, ECD, CDC20, TSEN2, PCBD1, MYC, BAG3, PYGL, ANXA2, TCERG1, PGM1, ANKRD10, MRPL19, BZW2, HEATR1, MNAT1, HSPA8, BACE2, EPRS1,
SLC35F2, NUP37, CCNB2, PSRC1, ANAPC1, AXIN1, SETD5, TOP2A, CPNE3, PLK1, ATP6V1D, CAB39, LDHD, IARS1, DNM1L, MRPL12, CLTC, CD81, IARS2, MPZL1, PSMG1, EIF3E, CCT6A, TAC4, MEMO1,
NUP43, NME4, PHKB, TMEM168, GDI2, WASHC4, MRPL42, COTL1, IBTK, PUM2, METRN, HACD3, TIMM9, SMARCC1, MAP3K5, NUSAP1, EVL, MAP3K4, IPO7, CCT4, PRMT3, REV3L, CASK, GPHN, XPOT,
DSE, EFR3A, PCDHB16, TOP2B, NLRP4, MTREX, DLGAP5, RPIA, TFB1M, CCNA2, CUL1, SKIC3, SSBP1, PTK2, DHX29, CDK6, PDSS1, TKT, ABCE1, TMED10, NCOA4, MRPL3, COMMD10, GTF2E2, CLNS1A,
DDX46, B4GAT1, NHP2, UBR5, GTF3C3, PRKX, NUP205, DCTD, CNIH1, RB1, ENOPH1, FKBP5, TMEM243, SNUPN, AURKA, DERA, ESD, CAPN2, NMD3, GTF2H5, COQ3, ASPM, NT5DC2, MBNL1, KIAA0586,
DSG2, NAA15, SYPL1, GPD1L, RPS5, MSMO1, RBM6, ELOVL6, GALNT15, FER, KIF20A, CCNC, ARFGEF1, RPL18, IMPDH1, DCAF6, SQOR, NIPSNAP2, TSC22D3, CSTF3, CCNG1, NARS2, DHRS7, IMPDH2, AIMP1,
SUMF2, ELAVL1, NUP133, PTPN12, GFUS, GCSH, EIF4EBP1, SYNE2, PPP1R12A, MED13L, DNAJC24, KIF14, CDK7, UIMC1, BLVRA, MRPS33, CDCA3, GET1, APIP, CLOCK, RIOX2, VWA8, THEM6, DDX10, PTER,
MCTS1, RWDD1, FAM216A, FBXO17, TMEM109, SEPTIN9, RAD50, SLC37A4, NUDT3, UGP2, KIFBP, RBM28, GALNT14, TBL1XR1, TRIM27, PPA1, ANKRD17, ATP5F1C, SCARB1, PCDHB11, PDS5A, ASXL2, SLC25A46, LPGAT1, OLA1,
LRPPRC, CETN3, GRB14, ELP4, VCAN, PSMD14, PPARG, TASOR, PMS1, CKAP5, RSU1, MPHOSPH9, GALNT11, ZFC3H1, NCOA3, TGFBR2, CYCS, RPL6, MBTPS1, GIN1, ZBED5, WWC2, OXSM, C1QBP, HSP90AB1,
PCOLCE2, GALNT12, SEC24B, THOC7, TBC1D4, SLC25A3, HELZ, TBC1D5, PDIA5, HNRNPA2B1, WDR12, LARP4B, RAN, MKRN2, CCT8, DENND4C, MMS19, CEP83, CAV2, ITGA10, CEP63, RDH11, NDUFS4, CAND1, GOLGA4,
HSPD1, PIBF1, RMND1, TRH, ANO10, PIK3C2A, PUS1, PAXIP1, NSMAF, HMMR, EP400, RBMX, ANXA7, ZNF451, ASAP1, UBE2E1, STX1A, DPY19L4, RPL36AL, EIF3D, XPO1, MAPKAPK3, COG5, APPL1, SNX5,
DDX54, GSK3B, MRPS7, TXNRD1, PRKDC, ARPC3, TRIP6, NUDT9, ZNF652, AMDHD2, HSD17B11, U2SURP, ACSL3, UQCRC2, NDUFA10, TTK, HNRNPDL, PYCR1, NR3C1, UTRN, PSPC1, KYAT3, POT1, RACK1, HDDC2,
TUBGCP4, LTF, HACD1, ZMYM1, CA8, HNRNPA3, HDAC2, DOCK2, OSGEPL1, HSPB6, ITGA6, CAPRIN1, PDE3B, NAT10, CCDC91, ITGAE, ABCC4, RSL24D1, COASY, DLAT, PIK3R1, CDC123, SENP6, RAC2, RHOT1,
ATP5PO, CBR3, EGFR, WDR1, SLC4A1, PPIP5K2, FHIT, HOMER2, TRAP1, ZNF148, TPD52L1, REV1, NIT2, CCSER2, MTIF2, CYFIP1, TBC1D1, SNX3, HAUS4, NPM3, UCHL5, RPL8, EPB41L2, TBCA, MAPK9,
TYW1, SMARCD2, PRKAG2, NNT, WDR41, VRK2, CHEK2, RNF146, CEP290, CHD9, GOLGA3, MRPS35, HMGA2, BLMH, CDKN3, NPR2, FBL, RACGAP1, CCNB1, WAPL, NACA, MRPS17, LPP, ZNF146, DET1,
ARIH2, LYPLA1, SLC2A4RG, SPTLC2, CSE1L, AARS1, TSPYL1, IPO5, NPM1, GLB1, TULP4, TASOR2, MDFIC, ANXA3, ERO1A, PFKP, MED28, ZDHHC17, SLK, KIF2A, ZMYM2, BIRC5, MAD2L1, NEMF, TAB2,
TRMT11, COPS5, ACTN1, EMC2, PARP1, GSPT1, HBG1, GNPDA1, MLLT10, TRIM44, SMARCA4, ATXN7, RPS25, PALS2, BRD7, MDN1, SNX19, FAF1, SRP72, PDSS2, ZNF862, IMMT, USPL1, USO1, SMYD2,
KLF7, CERS6, STK32B, DCPS, FOXO3, DUS4L, XPC, DNM1, RXYLT1, KTN1, ZNF277, ECHDC1, ALG9, YAF2, EIF3H, RTRAF, HTATIP2, ZFAND1, UQCR10, ZMIZ1, PDCD2, CCNB1IP1, ZNF106, MYOF, USP13,
PSMA3, RPL10A, CUX1, IFNA13, CRYBG1, MTDH, CENPA, PNISR, PPP1CC, CASC3, ARGLU1, NUBPL, SCMH1, PCCB, CUTC, SEPTIN7, NOTCH2, MRPS16, KIAA0232, CRYZL1, KPNA3, TAF1D, SEC23IP, SREK1, RPL12,
UBE2N, NEK7, ACTR6, JPT2, PURA, SMAP1, MAP4K4, BORA, TRIB3, DNAJC13, DNTT, ENOSF1, SEPHS1, SCRG1, PTPN11, FASTKD3, EIF2D, DDX50, AP2B1, EPS8, NAT9, GSAP, IGFBP7, THG1L, RPL34,
CAMK2G, RUVBL1, NOL8, CDR2, AKAP11, NSA2, APEH, TALDO1, COX10, CETN2, CCT7, ZNF248, CD33, SERPINB1, PARP4, EIF4B, GPSM2, GPATCH8, AKR1B10, RPL29, MARCHF7, PRKCH, CPPED1, AP3B1, BARX2,
PHACTR2, HMGN4, EIF2S1, ERC1, EIF3J, TACC3, RMDN1, LARS1, GLIPR1, PARN, CANX, RAD23B, SERPINA2, TRAF5, ADSL, UFSP2, QRSL1, BTAF1, TSKU, SSR3, AK6, ADAM10, EIF3M, AATF, METTL8,
PGK1, TAF4, APOO, PRC1, POLR3B, HLA-DRB3, LETMD1, WDR43, SLC38A6, GNPAT, LTA4H, ADPRM, ARHGAP12, SUCLG2, DYNLT3, COPZ1, YME1L1, CNOT2, MAP7, FKTN, DENR, RCBTB1, MSH5, ARHGDIB, EXOC2,
PRKCB, GSTM5

Gene set: CRCGN016_MCF10A.TP53.M_24H:C21
mitoxantrone 1.11 um perturbation at 24 h in MCF10A.TP53.M (Carcinogenome)
